DOT1L DELETION MOUSE GSE25911 CREEDSID GENE 453
Mus musculus, Enrichr library TF Perturbations Followed by Expression

Study: GSE25911
Set type: genes differentially expressed after knockdown, knockout, mutation or overexpression of the named gene
Resource: http://www.ncbi.nlm.nih.gov/geo/

Up-regulated or higher (253):
Actb, Actg1, Actr3, Akr1a1, Alas1, Aldoa, Alox5ap, Anp32b, Anxa3, Anxa5, Apex1, Arhgdib, Arl6ip4, Arpc2, Atp5mc3, Atp5pb, Atp5pf, Atp6v0c, Atp6v1a, Bud31, C1qbp, C3, Cacybp, Camp, Capza2,
Ccng1, Cd300lf, Cdc42, Cdkn1a, Cebpa, Ciao2a, Cited2, Cks2, Clec4d, Cox4i1, Cox5a, Cox7a2, Csf1r, CSF2RBP1, Csnk2b, Cst3, Scp2, Ctsg, Ctsl, Ctss, Dbi, Dcaf13, Ddit4, Ddx5, Dnaaf4,
Dstn, Eef1a1, Eef1b2, Ehd4, Eif3f, Eif3g, Elane, Elob, Elovl5, Emilin2, Erh, Erp29, Evi2b, F10, Fabp5, Fam107b, Fam98b, Fau, Fcgr2b, Fcgr4, Fth1, Fxyd5, Gabarap, Gfi1, Gnai2,
Gnl3, Gpx1, Gpx3, Gpx4, Gstp1, Gusb, H1f2, H2bc4, H3f3a, Hexa, Hif1a, Hnrnpa0, Hnrnpa2b1, Hp, Hprt1, Hsp90aa1, Hsp90ab1, Hsp90b1, Hspa5, Hspd1, Hspe1, Idi1, Ifitm3, Igfbp4, Igsf6,
Itgb2, Itm2b, Lamp1, Lcn2, Ldha, Lgals1, Lgals3, Lilrb4a, Ltf, M6pr, Magoh, Malat1, Manf, Map1lc3b, Mcemp1, Mcl1, Mgst2, Mpeg1, Mpo, Mrfap1, Mrps18c, Ms4a3, Msn, Msrb1, MT2A,
Psap, Myl12a, Ncf2, Ncf4, Ndufa1, Ndufb10, Ndufb3, Ndufv3, Nedd8, Nfe2, Nhsl2, Myc, Nucleolin, Odc1, Olfm4, P4hb, Pabpc1, Park7, Parl, Pcbp1, Pdcd6, Pet100, Pfdn4, Pfn1, Pgam1,
Pgd, Pgk1, Pglyrp1, Phpt1, Pigq, Plac8, Pomp, Ppia, Ppib, Prdx3, Prdx5, Prtn3, Psma2, Psma5, Psmb4, Psmb5, Psmb7, Psme1, Ptma, Ranbp1, Rap1b, Rdx, Rhob, Rnf44, Rpl10,
Rpl10a, Rpl12, Rpl13, Rpl13a, Rpl18a, Rpl19, Rpl22l1, Rpl26, Rpl3, Rpl35, Rpl39, Rpl4, Rpl5, Rpl6, Rpl7, Rpl7a, Rpl8, Rps10, Rps14, Rps15, Rps18, Rps2, Rps27a, Rps28, Rps4x,
Rps5, Rps8, Rtcb, S100a11, S100a9, Sar1b, Sec61b, Selenop, Sem1, Serf2, Serpine2, Sh3bgrl, Slc16a3, Gda, Slc25a4, Slc25a5, Slc2a1, Slc35e2, Slc39a7, Slc3a2, Slc7a5, Slpi, Snrpe, Snx17, Spint1,
Srgn, Srp19, Ssr2, Tdg, Tfec, Tgm2, Thbs1, Timm13, Timm23, Tma7, Tmbim6, Tmem165, Tmem234, Tmsb4x, Tomm22, Tomm5, Tpt1, Tuba1a, Tuba4a, Ubc, Ube2e1, Uba52, Uqcrb, Uqcrh, Vim,
Xbp1, Ybx3, Ywhaz

Down-regulated or lower (255):
Cpne2, Ywhah, Cd81, Prr13, Uqcc5, Wbp11, Colgalt1, Parn, Ndufb7, Tfdp1, Eif5a, Smim14, Ints5, Chtop, Sgf29, Eef2k, Ubxn1, Sec61g, Leng8, Srfbp1, Tm9sf3, Irf2bp2, Kdelr2, Msl3, Trim25,
Smg7, Snhg6, Abhd14a, Zbtb18, Ptgr1, Ppp1ca, Ahcy, Pdcd4, Depdc1b, Sinhcaf, Cep43, Hnrnpa3, Emg1, Ccdc107, Hnrnpf, Rsl24d1, Marf1, Laptm4b, Clk3, Rpl27, Pcna, Csde1, Asah1, Stard7, Slco4a1,
Eef2, Ift38, Xist, Rpl14, Milr1, Hnrnph3, Med4, Golph3l, Faf1, Psmd14, Adam17, Pnisr, Hmgn1, Nrg4, Rnaseh2b, Ptges3, B3gnt2, Gdpd3, Fhip2b, Rplp2, Tapbp, Eny2, Gatad1, Itga6, Mki67,
Selenow, Ric8b, Prelid3b, Nucb2, Hmgcs1, Cd24a, Cers6, Oxct1, Pcbd2, Grn, Fdx1, Hnrnpa1, Lrwd1, Rplp1, Nupr1, Snap23, Dnajb11, Spn, Mcm7, Cops4, Atp5f1b, Pkig, Bcl2, Ndufa2, Hdlbp,
Hspa2, Fads1, Slc25a46, Fgfr1op2, Rnf111, Zdhhc24, Atp6ap2, Syce2, Lman1, Cct7, Os9, Elp2, Rpl18, Fam168b, Thoc2, Naga, Pebp1, Nans, GVINP1, Acat2, Hnrnph1, Nop53, Fip1l1, Chd9, Cdk1,
Phka2, Fen1, Actr2, H4c3, Cmtm7, Ssr3, Gstm1, Rpl27a, Nploc4, Repin1, Cetn3, Snord104, Coxfa4, Ran, Atf1, Calm2, Myh9, Mlec, Ptbp3, Scaf4, Dbt, Chsy1, Runx2, Cpsf4, Mars1,
Ddx19a, Ppp2r1a, Rbx1, Sars1, Ivns1abp, Ncapg, Mcm6, Cdkal1, Fancg, Sf3b1, Drosha, Etfb, Ciz1, Smarce1, Acsl5, Psmb2, Rps25, Atp11b, Emp3, Mpnd, H1f4, B2m, Rpl11, Trim28, Ptar1,
Gsr, Phkb, Hnrnpu, Kdm1a, Wnk1, Arpc5l, Psat1, Rrm2, Nudt3, Myl10, Get3, Tyw5, Rfwd3, Pla2g4a, Cdca8, Rpl28, Rpsa, Clk4, Cbfb, Aars1, Lig1, Acyp1, Cbr4, Hoxa3, Cd53,
Dnmt1, Dctn5, Eif3c, Mylk, Ifi30, Vdac1, L2hgdh, Dnah11, Rpl23, Chchd6, Ybx1, Usp1, Eif2b2, Mrpl48, Mycn, Ccndbp1, Cks1b, Zcrb1, Wsb1, Paf1, Rnf38, Rps12, Tbc1d31, Cdca5, Fus,
Cntd1, Ssb, Adm, Hectd1, Clta, Atp5f1e, Cul1, Ywhae, Trim44, Tcp1, Dhx40, Nubpl, Mis18a, Polg2, Il17ra, Cxcr4, Rpl38, Mocs2, Tuba1b, Mrpl39, Mettl14, Smc4, Ecd, Lamtor1, Zcchc9,
Qrich1, Cox5b, Sfpq, Frat2, Ndufa13
